# sickle-cell anemia DOID-10923 human GSE16728 sample 505

Organism: Homo sapiens
Source: Enrichr library Disease Perturbations from GEO
Set type: genes differentially expressed in disease samples or models against controls
Resource: http://www.ncbi.nlm.nih.gov/geo/

Up-regulated or higher (429):
LOC729870 LRRC75A OAT WDR26 GPRASP2 TULP1 PGM2L1 KDM7A-DT PCMTD1 PTH2R GYPA MAP1LC3B ANK1 MAN1A1 C9orf40 ZCWPW2 RNF175 DSP TMCC2 RHCE GABARAPL2 PYCR3 TENT5C TMEM14C COX7C
ACSM3 ELL2 SLC7A5 RAP1GAP TFDP2 PIP5K1B DNAJA4 S100P SNRPG PRLHR USP12 TAB3 GCNT2 SEC62 FECH HERC5 REXO2 TMEM63B RPS7 RNF182 ITLN1 MYL4 BNIP3L MARCHF3 MST1L
TANGO2 DDB1 ISCA1 LHFPL2 PHOSPHO1 SACK1A HSPB1 COPS2 MAOA FURIN LOC100507053 SLC22A4 UBQLN1 ARPIN DPCD SRRD RCOR3 CTNNAL1 DAP LOC729658 STK11 CCNDBP1 MAP4K5 SWT1 TBC1D22B
TMEM183BP PRR23D2 KLF1 STATH RPL36A ATP5MG DCAF10 PSMF1 HPS1 CD69 POC1B PAQR9 LOC100289098 ARL6IP1 NET1 SELENOK SYNPR GDF2 HBG2 DCK TAL1 TRAK2 TEX38 BABAM1 TRIM10
FBXL7-AS1 PCMTD2 PBX1 DYNLL1 TRIM58 MFSD2B PCGF5 SLC4A1 CDK8 TCP11L2 SMOX SNHG8 CA1 ZRANB1 E2F2 SLC14A1 SLC1A5 WDR59 ZNF346 NVL ACP5 MGC10814 SESN3 ACTR10 ERFE
HBZ KCNF1 MSMO1 CYSTM1 AMFR PARD3-DT AK1 HSPA13 PRR5-ARHGAP8 SELENBP1 EPB41 STXBP1 EPB42 CLIC2 CISD2 GCLC ABCG5 RNF11 TRIM23 ELOF1 PDCD10 SLC2A1 PPME1 IGF2 KRT1
RLIG1 BBOF1 RPIA KRTAP4-3 CCL2 TSIX HINT1 JMJD1C-AS1 ABCC5 ALDH5A1 FAM20B TMEM14B VTI1B TMEM86B SNX3 MOSPD1 RAB6C ISG15 GOLPH3L GCNA VSTM2A-OT1 FOXO3B ATOSB BIRC2 LOC440434
BPGM NSUN3 DNAI3 TMEM200B TAS2R5 CKS2 C9orf78 SFRP2 ABCG2 ABCC4 UBAP1 AP2B1 UBAC1 KANK2 AHSP BLOC1S6 C1D NCOA4 MBNL3 RBX1 ANKH FOXO3 FAM117A LINC01139 PRDX2
HMBS RPL39 IFI44 TBX22 PTTG1 TLCD4 ATP6V1D RIOK3 OAS3 ANKRD20A9P PNP ESRG SERPINI1 SNCA LOC100287628 CPOX IL40 OR2W3 RMND5A DCAF12 RNF10 DCUN1D1 UBL5 DHX29 XPO7
BSG TENT5B LOC100505606 TBCEL HBD SAMD9 CTSE GSPT1 CCDC81 LINC00607 ADAM32 EIF2AK1 ZMAT2 EPN2-IT1 ACSL6 FIS1 RUNDC3A MFN2 ERMAP PITHD1 ANKRD9 TSG101 RHD UBE2B ASPDH
AIDA PLBD2 GPR146 IFIT1 LRRC8A GAPVD1 YPEL4 OPA1 UBXN10 TFDP1 PINK1 IFRD2 RAD23A STAU1 ABCB10 SLC6A19 LRRC2 CDC27 LOC101927348 SPTB NINJ2 HNRNPA3P1 GLRX5 SMIM5 HK1
CMPK2 RHAG FBXL4 IFI27 NME4 TMEM9B PPP3R1 LPIN2 BMP2K TMEM158 TNS1 ACP1 MAP2K3 KLRB1 GNA12 RSAD2 RPL23 LOC100506652 UBFD1 SEC14L4 UQCRH RBM38 LOC100507448 ALAD TMOD1
ZFAND4 FOXO4 POLR1D ATG9A SIAH2 PCSK1N DEPP1 ELOCP28 GPX1 CR1L CREG1 MFHAS1 ATG14 RANBP10 LOC101929528 TSNAX-DISC1 CDC45 IGF2BP2 ARL4A NUDT4 PIP4K2A RPL34 HBBP1 TUBB2A HEPACAM2
SHISA7 RWDD3 CDC34 SLC6A8 POMC GJA1 GADD45A RSRC1 SNRPD2 NCEH1 GFUS H3C6 CETN2 KAT2B FKBP1B MAGI2-IT1 MPP1 HEMGN COXFA4 UBE2O ABCB6 TPGS2 LOC440570 GMPR PCTP
MIR22HG CPEB4 FEM1A SLC18B1 HBE1 GJB5 LOC100996579 GYPB RNF14 SPECC1 TK1 UBE2H NRIP3 JAZF1 MKRN1 ZNF23 CCRL2 CA2 NTAN1 CCDC68 MINPP1 IFI44L SPTA1 NFIX SI
BBOX1-AS1 SMIM24 XK ABCC13 LOC100288954 RNF123 ELOVL6 IFNA4 STX18 FNBP1L SLC16A1 SOX6 LOC101926996 KDM7A MZT2A ST13 TUBB3 OSBP2 TSPAN5 LNX2 BCL2L1 RIT2 H4C3 STOM TSPO2
BCAM IFI6 SPACA3 STOML2 NECAB1 YOD1 CLCN3 SLC6A9 BGLT3 MICAL2 DNAJC6 RAB2B DAW1 ENDOD1 KEL SMIM17 DNAJB4 YIPF6 TANK CRISP2 TSPAN7 LOC101929657 PLSCR4 MBOAT2 XIST
VCF1 TERF2IP MARCHF8 OSBPL6

Down-regulated or lower (171):
ADAMTS3, ADCY10, ADGRE3, ADGRG3, AHI1-DT, ALYREF, AMPD2, ASB15, ASF1B, AVP, BAIAP3, BASP1, BCL3, BTBD8, C19orf48P, C3orf52, C5AR1, CABP5, CAMP, CASC18, CAVIN2, CCDC9B, CCNJL, CD68, CDA,
CDC42EP2, CDKN1C, CEACAM4, CEBPB, CHI3L1, CHRM1, CLCF1, CLDN5, CLEC2L, COL16A1, COMMD9, CPPED1, CRISP3, CSF1R, CXCR1, CXCR2, DCAF6, DDX11L2, DGAT2, EN2, FABP3, FAM131B, FGR, FLJ32790, GGTA1P,
GHRH, GLB1L2, GLT1D1, GNAZ, GPR20, GRN, H3C12, HCK, HDAC1, HLX, HOXA1, IER3, IFITM2, IGF2R, IGKV1OR2-108, IL1B, IL1R2, IMPA2, IRS4, IRX3, ITGB2, KDM5D, KDM6B, KERA, KLHL13,
KRABD1-AS1, KRT23, KRT38, KRTAP4-6, LCN2, LILRA3, LINC00479, LINC01300, LLGL1, LOC100287808, LOC100288893, LOC100506418, LOC100506816, LOC100506851, LOC100506974, LOC100508342, LOC100996342, LOC101926928, LOC101927592, LOC101929064, LOC101929153, LOC151484, LOC200772, LOC283194, LOC340184,
LPAR4, LRG1, LRRC3B, LTF, MANSC1, MAP3K7CL, MGAM, MMP8, MMP9, MSRB1, MT-CO1, MT-CO2, MT-CO3, MT-ND2, MT-ND4, MT-ND6, MYH9, NIBAN1, NPTX2, NRGN, OLFM4, P2RY12, P2RY13, PCOLCE, PI3,
PLPP2, PMS2P4, PRAM1, PRMT2IP, PRO1804, PROK2, PTGDS, RGS19, RPL3L, RPS4Y1, RTN2, S100A11, SCG5, SFRP5, SHISA4, SHKBP1, SIGLEC10, SKAP2, SLC16A2, SLC35D3, SLC39A1, SPATA2L, SPC24, SPI1, SULF2,
TAGLN2, TCF7L2, TCN1, TMEM108-AS1, TMEM277P, TNFRSF1A, TPD52L2, TPPP3, TREML2, TRPC5, TUBA1A, TUBA8, TXLNGY, UGT2B17, USP9Y, VASP, VHRT, VWCE, WLS, XPO6, ZYX

Study: GSE16728
